Organism: Homo sapiens
Source: Harmonizome dataset Tahoe Therapeutics Tahoe 100M Perturbation Atlas
Set type: drug perturbation
Association: gene-drug perturbation associations by differential expression of gene following drug perturbation
Measurement: gene expression by RNA-seq

Increased expression (100):
TXNRD1, ADAM10, PYGB, PRELID2, NFAT5, RBM39, CAMTA1, FLNB, GOLGA4, ZNF292, HSPA5, LPP, TMSB4X, ERO1A, NBAS, MINDY2, ITGB1, SMYD3, UBR5, ZFAND3, ANK2, RTN4, TJP1, NFIA, TMEM65,
QKI, ANKRD11, IMMP2L, PPP2R2A, EFNA5, EZR, KDM3A, NBEA, NF1, TGFBR3, VCL, CRIM1, GARS1, ELOVL5, EML4, ENOX1, TBC1D5, CDC73, PPP3CA, TBL1XR1, CCNL1, PTBP2, ZCCHC7, PTK2, ZMYM2,
BRWD1, METTL15, SCD, GSK3B, RNF145, AGAP1, HSPA9, SAMD4A, SOX6, ARID2, RBPJ, PRPF38B, KMT2C, ZBTB20, NCKAP1, EIF4A2, LOC112694756, TBC1D22A, VPS13B, PGK1, CDC42BPA, MON2, KDM6A, SQSTM1, ECT2,
MSI2, COG5, MBD5, PTPRG, TRERF1, ROCK1, BIRC6, EIF4B, VGLL4, BTBD9, CD47, POU2F1, CACNB4, AHNAK, VPS13A, PNISR, ZEB1, DSCAM, ADAM9, JMJD1C, NAMPT, YEATS2, HDLBP, ANKRD17, XPO1

Decreased expression (100):
PTMA, RPS8, RPS6, GAPDH, BMP10, TPT1, HSP90AA1, RPL35A, RPS23, RPL31, RPLP1, RPL34, RPL12, RPS19, B3GALT1, RPS13, RPLP2, RPL9, RPS12, RPL37A, RPL23, RPS3, RPS25, RPS27A, RPL19,
RPL36, RPL26, PDE4B, MKI67, RPS29, RACK1, LOC102724023, RPL7A, RPS27, HSPB1, RPS14, S100A9, CPED1, CCND1, CITED2, RPL8, RPL7, HSPH1, RPS24, RPL32, RPL11, CALM1, TUBA1B, RPL37, RPS17,
RPL27A, RPS11, TMSB10, RPL18, RPS15, RPS10, ANXA1, FER1L6, ACTG1, RPL28, RPL30, NUCKS1, RPS16, RPL38, RPS21, RPL36A, FTL, CYB5B, DIAPH3, RPS5, EMP3, RPL35, RFC3, TUBB4B, EBNA1BP2,
RPS20, TOP2A, S100A10, EIF1, ARL4C, RPL15, CALM2, RPL10A, TM4SF1, TBCA, RAN, TPM4, RPL17-C18orf32, HMGB1, PSMA7, UNC13A, AEBP2, MT2A, RPLP0, YWHAB, NAP1L1, SMC4, S100A11, ITGA10, RPS4X

Set: Dimethyl fumarate_SNU-1
Dimethyl fumarate perturbation in SNU-1 cell line (Tahoe Therapeutics)
